# GPR39 knockdown 96h MCF7

Organism: Homo sapiens
Source: Enrichr library L1000 Kinase and GPCR Perturbations
Set type: genes differentially expressed after knockdown, knockout, mutation or overexpression of the named gene
Resource: https://clue.io/

Up-regulated or higher (300):
FAAP24, RUNX1, C1orf56, DSTNP2, COL19A1, GBF1, ZNF573, BBS9, SLC46A3, CDKL5, RECK, ZNF223, RNF185, EPS15L1, TPD52, CLOCK, BTN2A1, IST1, HAND1, SLC67A1-AS, MRE11, HECW1, CLN8, ZNF75D, PNRC1,
LTN1, TOB1, SLC4A5, MGC2752, AP5Z1, SLC6A7, ATG10, KLHL28, ZNF337, CHD2, ZNF587, ITPKC, POLR3E, ZCCHC4, RGS3, AGRP, LPAL2, STX1A, GRPR, PRR34, RCAN2, FSHB, DOCK1, DGKG, NDST4,
IFT122, TESK2, OSBPL1A, MRPS12, RAI1, MRPL24, SLC9A1, CFAP74, BMP3, CA5B, CNKSR1, KLHL35, NAA11, CDH12, NKX3-2, IL1RAPL1, IQGAP1, NCF2, POLI, ZCWPW1, MAST1, RRN3P1, PNOC, MKLN1, HPS6,
KCNMB3, CANT1, PER1, NUCB2, ACTL7A, SLC29A3, PAM16, ZIC3, TPSG1, NUFIP1, SCCPDH, GNRHR, ZNF10, CALML3, CYP19A1, OTULINL, RTCA, CHRM3, ECHDC3, CUL3, CROCC, RPS16, EFR3B, OR1G1, SOX3,
OSGIN2, ADIRF, KRT37, TGIF2, PRAMEF12, IL33R, OR7E24, SPINT1, MTNR1B, DAZAP1, PKDREJ, UNC5C, GNGT1, PKD1L1-AS1, WWC3, IFNA21, IL26, HMGCL, ZNF324B, ST6GALNAC5, PGK1, SHPK, ZNF207, DNAH17, OVOL2,
CYCS, BCAT2, DDX31, MUS81, MSI1, TMOD2, PPID, EPHA3, RPS3A, RAB4B, RFC1, DMAC2, OR11A1, CNPY3, FEM1C, HPS1, GCN1, CSHL1, CACNA1B, FHOD1, ADAMTS13, FAM174B, PRPF31, SQOR, ODAD2,
OR7E47P, CPLANE2, ANO2, RUVBL2, SEMA3G, CALCR, EIF3I, N4BP2L1, CYRIB, BRINP3, KRT38, TBL2, LYL1, COQ8A, IL5RA, TBX5, RAB11FIP1, LOC100294145, ARHGEF2, SRGAP3, MMP11, MBD4, POM121L2, FAM90A1, FLJ11292,
ANKLE2, CRHR2, DKFZP547G183, SHTN1, APOO, SSTR2, SLC38A10, IL36A, CADM1, TCP11, OR6A2, VEZT, DHX35, TUB, FTO, RYR2, SP100, EHMT2, MGRN1, TULP2, TNFSF14, ZC3H7A, WDR76, MTREX, SMAD5,
MC5R, FARP2, CYP2C19, SSBP2, OCRL, PRR14L, KRT8, SYT12, AJAP1, PIK3R2, CD86, NCALD, PTBP1, WRN, GABRB2, PYCR3, RAB30, TAF1, PIK3C2A, NPAS2, PDE4C, DHRS1, GBX1, CDC40, LIMK2,
GARNL3, NDOR1, SUSD6, ZNF287, P4HB, FAM20B, H3C12, GAS6, AANAT, OR1E1, MAK, WDR46, TFDP2, YY1AP1, MAPKAPK5-AS1, NTRK3, TNS4, LOC100272228, UBR2, DERL1, DRD2, DNAI1, YIF1A, ZNF552, CEACAM3,
TOP6BL, LMAN2, KIR3DL1, ABI1, NPRL3, INE1, IFT140, PRDM12, LRRC40, SOX1, GJA8, CDH1, TTLL5, KIF17, RNF167, GLS2, PKNOX2, ZNF551, PLAAT2, ELL, LOC100131532, ENOX2, OVOL1, ACTR1A, ZNF654,
CRCP, PRRC2A, ASCL3, ZNF451, SCD5, PROZ, ARHGEF12, NR0B2, GH2, ZNF217, RPA4, CHAF1A, NAB2, MDN1, BCL11A, RPL9, KCNJ1, ANKS1A, SNRPA, HPR, NFIC, IL25, UBE2H, LAMP2, PHIP

Down-regulated or lower (299):
SERPINA4, CDC23, TEX261, KSR1, MBL1P, CHRNB4, PRR16, EEF1AKMT2, MOB4, LORICRIN, NOX3, LARGE1, CCDC85B, ANKRD17, INHBB, E2F1, ATAD2B, TMEM109, RPLP1, NEUROG1, FSCN2, POU3F1, SQSTM1, LHX5, GSTCD,
SIGLEC8, KLHL7, KIF24, BCAN, ZNF134, IL36G, APLNR, DDX19A, MYL3, SLC7A1, ITGA2B, EPB41L5, NECTIN1, CPNE6, IFNA6, NMRK2, SNTB2, WNT2B, AOC2, LOC254896, FPGS, GDF2, TRAM2, RER1, ARAP3,
POU3F4, MYH14, ESF1, AP2B1, TLX1, TRAF1, EFNA5, COG5, HPSE2, LARP4B, SMURF1, H1-1, MXD1, GNL3LP1, SPO11, NT5C, IFT81, PHLDB1, APBA1, C1orf159, ITGB5, LARS2, PVR, CTNNA2, LINC01711,
COQ2, DIAPH3, LMO7, UBE2A, GOLIM4, FTL, MLEC, DSN1, KLRD1, PCBD1, GPR137, KIAA0485, SCN11A, EPM2A, PDX1, LYPLA2P1, LILRB2, ICMT, SLC4A1AP, PRDM8, TTI2, GPS2, ANKRD12, ASB7, AVL9,
PPP6C, RNF216, NFS1, MRPL16, ANTXR1, DCLRE1A, RESF1, MAP7D3, RPS25, HNF1B, SLC22A17, MIA2, PREB, PCYT2, PNMA2, LAG3, BRD4, CPLX2, MIS18A, GADD45GIP1, UBE2D2, CATSPERZ, IL12B, MNMIP1, CYP3A4,
STAT2, SLC43A1, ICAM1, RGN, ZMYM4, TOR1A, PCDHGA10, COX11, FRG1, TIMM23, MNAT1, HHAT, NDC1, POFUT1, SPTLC2, DHFR, RNF2, NRF1, HTR1D, KPNA3, HNRNPH1, EPN1, KIR3DX1, USP19, CADM4,
NIN, RND3, PIN1P1, FIRRM, UQCRQ, TFAM, FZR1, RTEL1, ARIH2, CTSV, SMPD1, RPS29, SMC4, FABP2, LYPLA2, GSN-AS1, SPACA9, ZIC1, JAK2, SH2D1A, IKZF4, ABCB6, CADPS, ANAPC1, NFKB1,
MCM4, MRGBP, STMN1, MSH4, TBKBP1, SBSPON, DNAJC9, SCNN1G, CDH20, NAA80, UTF1, MLNR, ONECUT1, SMG5, RAVER2, MEA1, KLHL36, ZNF532, NUDT6, MIF, IGH, FLJ13224, COQ6, WDR1, EGOT,
MTHFS, PRND, RNF146, ARID4B, CCL16, DLX6, GDF11, DCUN1D1, DHPS, EYA3, CLDN9, BORA, RND2, NCAPH2, THAP11, EMILIN1, NRDE2, ERGIC3, LIMK1, SDHB, CD28, CHD5, KPNA2, PXMP2, HOXA6,
CHML, ARHGEF1, HACD3, MAGOH2P, TTTY2, DOK4, PAQR4, PI3, SLC22A2, MTHFR, DMC1, CMKLR1, DKFZP434C153, AASS, AREL1, CD38, H4C6, ATXN2, PDLIM7, FAM135A, CHRNA2, BCAP29, CCDC28B, LRRFIP2, ADM2,
NUS1P3, MRPL20, FOXN3, SYDE1, EXOC7, FLT3LG, MRM1, SSR1, KNL1, TUBA3C, AP5S1, PLPPR3, USP14, CASKIN2, DUS4L, SENP3, AGBL2, RNASEH2A, SMARCAL1, MGAT2, CSTF2, RFC4, RHCG, EPHB2, FADS3,
INSRR, HIVEP1, CFL1, TBX4, LIME1, ADH6, NSUN7, H2AC16, APC2, RPS13, MLYCD, SULT4A1, KIF1C, SCN5A, OGG1, MTCH2, TEX30, CAD, CLCA3P, TROAP, HABP4, GNAT3, CLCN2, STAMBP
